Silenced gene: HSPA1B
Species: Homo sapiens
Database: CM4AI KOLF21J CRISPRi Gene Perturbation Atlas, Harmonizome

Up-regulated genes (231):
ACAA1, ACSM1, ACTA1, ADAM18, ADAMTSL5, ADIG, AGK, AGR2, ANGPTL5, ANKRD30B, ARHGDIB, ARL5C, ARPC4, ASIC4, ATOH1, B3GLCT, B4GALNT2, BCL2L13, BCL7B, BTNL3, C1orf232, C8orf89, C9orf57, CA6, CABP7,
CAP1, CATSPERT, CCDC149, CCDC150, CCDC172, CCDC9B, CCR3, CD48, CDH5, CDK14, CFDP1, CHRND, CHST5, CIBAR2, CIROP, CLEC18A, CLEC1B, CLEC5A, CNTN6, CRX, CSRNP3, CTSS, CYP24A1, CYP4F22, DHRS4L2,
DHX58, DMD, DMTN, DNAH12, DUXB, EDDM3A, EDN3, EPHB1, EPHX3, ESYT1, EXOSC2, FAM120B, FAM3D, FAM90A20, FGFBP2, FIMP1, FPR1, GAPDHS, GARIN6, GCNT3, GCOM1, GLOD5, GMCL2, GSTT4, GUCY2F,
H3-5, H3C14, H4C1, HBA1, HES7, HHLA1, HIPK2, HNF1A, HOPX, HTR3C, HUS1B, IFITM5, IFNK, IGFL2, IL27, IL6, ING4, ISLR2, ISM2, KASH5, KCNA2, KCNK9, KEAP1, KLHL40, KLK11,
KLK12, KNG1, KRTAP13-4, LAMB3, LARP6, LDHC, LORICRIN, LPO, LSM7, LY6G6C, LYAR, MAB21L2, MAGEA9B, MAPK6, MEPE, METTL5, MGAM2, MINAR1, MLN, MMD2, MMP13, MS4A6E, MSX1, MUC13, NANOS3,
NECAB3, NEUROD1, NOTCH2NLB, NPAS4, NPIPA8, NRXN2, NUP160, NUTM2D, NXPE4, OR4M2, OR51I2, OR52E5, OSCAR, OTOP3, PABPC1L2A, PARP3, PAX7, PCDHGA12, PCDHGA2, PCDHGB4, PHTF1, PLA1A, PLA2G4D, PLAAT2, PLGLB2,
PLXNB2, PNLDC1, POLR2I, POSTN, PPP1R3A, PRICKLE3, PRR4, RALGDS, RECQL5, RNF151, RPGR, S100P, S1PR1, SAG, SAMD11, SAP30L, SCN10A, SEC14L3, SERPINA11, SERPIND1, SERPINE3, SEZ6, SGPP2, SH2D5, SI,
SIGLEC1, SLC22A24, SLC39A2, SLC46A3, SLC4A1AP, SLC5A1, SLC6A2, SLCO2B1, SMPX, SOWAHA, SPAM1, SPATA31A1, SPATS1, SPEGNB, SPINK9, STMND1, STXBP4, SYNGR2, TAB3, TACR2, TAS2R13, TBC1D28, TBPL2, TCF21, TEKT1,
TLR1, TLR7, TMEM275, TMEM45B, TMPRSS3, TNIP3, TNRC6C, TPBGL, TRADD, TRAF4, TRDN, TRPM8, TRPV5, TRPV6, TSPYL6, TWIST1, UBL4A, UGT2A1, UQCC3, UQCRHL, URM1, USP45, UTP14A, VMA21, VPS26A,
VPS37D, VPS39, ZNF441, ZNF681, ZPLD1, ZRANB2
